A549 AG-490 100NM 24H
Homo sapiens, Enrichr library Sciplex Drug Perturbation Signatures 2025

Set type: genes differentially expressed after treatment with a drug or compound
Resource: https://jaspar.elixir.no/

Up-regulated or higher (497):
AURKA, NMT1, DOP1A, ZNF146, SPTAN1, TENM3, S100A10, MAGT1, DGLUCY, HNRNPU, SMIM44, PGAP1, FTH1, CD81, PCNT, CDC42, BSG, SQSTM1, RPL12, LAPTM4A, RBFOX2, LDHB, SRPK2, RPL37A, DNMT1,
MANBAL, ACTN4, AFF1, EBF1, GCNT2, PSMC4, UGDH, PCSK5, USP40, KIF18B, TKT, LSM14A, RRP7A, EIF4G3, DIAPH3, GTF2F1, CTBP2, FBXO16, THOC2, MDN1, TRIM25, EPRS1, PA2G4, CADM1, CENPF,
DSCAM, TUFM, PRKCE, CALR, AKR1C1, TAF4B, GAB2, B4GALT4, PLOD2, UBR3, SPPL2A, PSMF1, PCCA, STAG2, EEA1, HIBADH, TGOLN2, FAM135A, DHCR24, AP2S1, NEDD4L, NXN, BCLAF1, EIPR1, COX6B1,
ENAH, CNNM1, GPS2, PRKD2, EP400, RBX1, PPP2CA, RUSC2, CCNI, ERBIN, RPS3, ERC2, UCHL1, UQCRC2, TP53BP1, MTR, RRP36, IGF2R, SMARCA1, FADS2, ELL2, NIPA1, DDX5, S100A4, USP32,
CAVIN1, POLA1, GDF15, PRRC2C, ZDHHC20, GPATCH2, OS9, TAOK1, SLPI, CLIP1, DLG5, CHD9, ELF3, YY1AP1, PLEKHB2, DDX10, PSME4, TCP1, AKR1B10, BRI3BP, ASAP1, SON, FLNA, PTDSS1, IWS1,
SSRP1, EPB41L1, SLC67A2, GIT1, LRRK2, SLC25A12, DHX15, CD44, OSMR, SLC19A1, KIF20B, RNF130, TAX1BP1, VKORC1L1, ANKLE2, COX4I1, LMTK2, EIF5AL1, XPO6, TNRC18, SLC35F3, MBNL1, CPT1A, NBEAL1, CALM1,
PYGB, CEP128, TEAD1, PIF1, LASP1, NBEA, DNAJC22, TTC7A, TPGS1, OSGEP, AHNAK2, YWHAB, KANSL1, CGGBP1, TUBB4B, ACLY, NEDD4, ATRX, SLC35B4, CSDE1, XRCC5, ADAM9, NRP2, CXXC1, TXNRD1,
BMPR2, SPATS2L, TRIP12, RNF145, DDX6, USP48, SKIC3, TMSB10, NTAQ1, MBOAT7, SMURF1, XPO5, S100A6, NOP56, ERBB2, TOP2A, HUWE1, RFX7, NR3C1, KIF4A, PRKCI, MIEN1, DDX17, TASOR, ARPC2,
SMAD3, ZC3H7A, MRPL24, HIPK2, GPAT3, NAA25, TUBG1, PLAAT3, DSPP, TGFBI, EMC3, AGO2, TBK1, NCAPD2, SEL1L, ATP6V0A1, USP34, CCAR1, PSMC5, PCNX1, OSBPL3, CAMKMT, AMIGO2, VEZT, ZNF821,
KPNA3, SLC25A2, RBM39, UCK2, PSMD5, EHD2, ASPH, NUP155, EXTL3, FAM20B, ZNF248, GPBP1L1, PIGU, SYNE2, NFIB, UTRN, PTPN11, PIBF1, MIER1, MBTPS1, DHRS3, LDLR, SMARCA4, SLC25A1, SIK3,
CHCHD2, ARB2A, CDYL, PSMD14, PHGDH, KRT81, LDHA, PARN, MGST3, ZNF398, TIAL1, FBXO34, DDB2, ABCC2, MTHFD1L, YWHAG, OAZ1, SEM1, MYO9B, ATP6V0E1, HECTD4, CCDC6, ESD, RPL39, HSPH1,
HGS, PRC1, EPHX1, FGFR1, CCT2, SLC39A7, MBTD1, RAB33B, TMEM260, PSMB2, EMG1, RAD51B, PITPNA, FGD6, WDR70, ECHS1, PPP6R2, ZC3H14, P4HB, AHCTF1, PEBP1, TET3, PDSS2, AP2B1, RPSA,
ATAD2, AVEN, TUBA1B, LOC112694756, DST, SDK2, PPP1CB, GPX2, MACROH2A1, TM4SF1, ABCC1, RPS5, RPS6, SLC7A11, SDC1, SCD, VDAC2, TRAM1, TAF15, ABTB3, VIM, LPP, FRYL, PLD3, PPP1CA,
TECPR2, RPL4, TBC1D5, SNRPD3, HSP90AA1, CCDC34, CCNY, CERT1, GTF2E2, CD151, PTMS, KRT8, UBL4A, RRBP1, RNF38, KRT19, PPP3CA, TAF3, RDX, CORO1B, RPS16, PALB2, CANT1, UQCRH, EMC10,
TRIM33, TPI1, PCM1, RPL7A, METTL15, CFDP1, RTN4, NCOA3, CSNK1A1, COPB1, PPIB, GPRC5A, SMPD4, IARS2, HIF1A, MRPL51, HDAC8, LARP4B, PEX14, YME1L1, YWHAE, CBX5, KRT18, POLR1D, USP47,
CHST12, HDAC3, PARD6B, SUGT1, GCLM, KCMF1, CLASP1, KPNA4, PRKDC, INAVA, LGALS3, NDUFB11, ITGAV, ENO1, S100A11, FEZ2, DOCK10, AKR1C2, NT5C3A, CAPN7, SNRPA, ARHGAP18, PIP4K2A, IQGAP2, CMIP,
MSH3, RPS4X, EXOC4, UBE2M, PDXK, NIPBL, OSBPL8, YEATS2, ZNF75A, HMGB1, IGF1R, PCYOX1, LRIF1, AP2M1, KEAP1, EIF2AK4, PUF60, YAP1, GAPDH, BCL9L, MAST4, ALDH3A1, DIAPH1, CSNK2A2, ERLIN1,
JAK1, NOTCH3, MTCL1, MEGF9, MARK2, TPM4, RALGAPA1, RBM15, ANKRD26, LRRFIP2, GNAS, CLPTM1, DCP1A, PKM, EMP2, COX8A, RBMS1, RPS2, PGK1, FN1, TMEM135, VIRMA, BRAT1, TOGARAM1, RNASE3,
SLC7A5, ANKRD23, MKI67, CALM2, ALDH1A1, RNGTT, PPP2R2A, MRPS34, CCDC88A, PLEC, REEP4, PCNX2, MGST1, FTL, TGFB2, KPNA1, RPL23A, LARP1, EIF1, PFN1, DBN1, RNASEK, CYP24A1, GKAP1, ZC3H8,
PRKAR2A, UACA, FBXW11, ZFAND4, CEP192, SFTPA2, SRC, FBL, HSPA4, NRCAM, ZNF789, ROCK2, TMED7, PCLAF, ALKBH1, TWNK, TRIM28, AKR1C3, FER, RAB10, KMT2A, BPTF

Down-regulated or lower (500):
PCED1B, NCOR1, CLASP2, NR2C2, FANCL, GPD2, FOSB, LDLRAD3, PTGR1, ZSWIM7, MYO9A, XPO1, ERBB3, PTPRK, COL4A3, CALU, SRBD1, SLC38A2, PABPC1, LRRK1, SMAD2, MED13L, ABCB7, ETF1, ZNF518A,
C1RL, LPAR1, RPLP0, BAIAP2L1, GNAQ, SFSWAP, LGR4, HSP90B1, TRAK2, LCLAT1, PYGO1, DNPEP, KIF13B, ARFGEF2, GALNT15, BBX, TOM1L1, CTNNA1, CMSS1, ZNF704, CCDC146, GLG1, CLMN, RMND5A, ARHGAP1,
HNRNPC, IMMP2L, FOXK2, EFNA5, TMC7, ANAPC5, PRKCA, STAU1, FCGBP, PUM3, ZNF652, RCOR3, JMJD1C, UBE2E2, HNRNPA3, ZNF292, RPS6KA3, ARID4B, UBQLN1, SYNJ2, CNTNAP3B, SS18, NUP205, PKN1, AKIRIN1,
ATIC, GTF2IRD1, TMOD3, ESYT2, RAPH1, KNOP1, TGM2, IBTK, TXN2, ELOVL5, ZNF496, MSI2, PTGS2, DNAJC16, TM4SF20, RPL21, NLK, SLC44A1, FBXO17, GBE1, C2CD5, ZCCHC7, RBM41, NCOA2, SPECC1,
DENND1A, ARHGAP26, TFPI, RAB2A, LRIG1, KLF7, NF1, EIF3H, NR6A1, USF2, NT5C2, TOM1L2, FAF2, TCAF1, CYP20A1, TRIO, USP53, P2RX4, SPAG9, TGIF1, SNX9, RPL32, DOCK1, MTFR1, RUNX1,
NOP2, PKP4, SHANK2, TNRC6B, MAP4K3, RPL28, JPT1, PDPR, SRGAP1, SPATS2, RPL15, NFX1, TPM1, THRB, LMNA, ZMAT4, SUCO, FOCAD, GPATCH8, CSGALNACT1, FOXP1, NR1D2, TP63, MPG, ATXN10,
ABCC3, MAGI3, UBE2K, TSC22D1, MICAL3, EIF2S3, HEATR5A, LTBP1, TNFSF15, HEXA, PAPSS2, NFIA, ETV6, BICD1, SGCE, RHOBTB1, COMMD10, NIBAN2, NRP1, RBFOX3, MKLN1, ADNP2, CCDC12, GMDS, MYH9,
KLHDC10, ATP1B1, ROCK1, ARID1B, PLCB4, ATF7IP, PDE3A, OPHN1, PON2, CBFA2T2, CEP350, GPATCH2L, FAM222B, TNRC6A, MLPH, SNAP25, MRTFA, EXT1, STT3B, GFPT1, DENND4A, TENT2, ATP11B, SUMF2, SMARCA2,
APP, EPS8L2, ASH1L, EML4, PLCB1, SKAP2, NFAT5, METAP2, PARVA, DCAKD, MUC5AC, DHX29, PARP4, GABRB3, TJP1, GRAMD1B, FAF1, ADGRV1, PLA2G4A, TACC2, IPO11, ST3GAL3, ERC1, ATXN2, PCDH9,
FILIP1, ASXL1, ZNF331, CFH, YIPF4, ATE1, GOLGB1, SLC30A6, AP3B1, SDCCAG8, UBXN4, PTPRJ, UBE2D2, ORC4, FYCO1, THSD7A, RAP1B, ZMYM4, GATAD2B, NR4A2, ZFAND6, RNF216, CLN8, AP2A2, CRIM1,
DOCK11, CP, B4GALT1, KATNIP, KIAA0319, OPA3, TTC28, PLS3, GALM, CTSA, MAPK6, TSEN2, SEPTIN6, UBE3A, MAML3, GPRIN3, CACNA1D, ARFGEF1, CCSER2, SLC16A4, WNK1, TNS4, PFKP, PDZD8, ARHGEF28,
ANK3, POM121C, INTS4, SNRNP70, TBC1D8, ARIH1, NINL, GPHN, MAP4K5, WDR45, IGFBP3, HEATR1, FAM107B, NSD2, KLF5, CEACAM1, ITFG1, CNNM2, ATXN3, NPAS2, WDR43, PMEPA1, DIS3L2, NQO1, DHDDS,
PRPF8, ELMO1, GALNT11, CTTNBP2NL, DNM3, ZBTB1, ST6GAL2, VTA1, CUX1, SHTN1, FTCDNL1, SLC23A1, GLIS3, SH3PXD2A, CERS6, CYFIP1, PPP1R10, GTF2I, RERE, ARF4, RNF19A, ANGEL2, AGFG1, EPC2, BRD8,
PDE8A, KIAA1549, CPEB4, POLR1A, PAPPA, CDK13, ACTR2, EHBP1, PTBP3, EIF2S1, SLC4A7, HSPA9, FSTL4, WWC3, GPR107, PPP1R21, AOPEP, SLC22A3, ERN1, ST8SIA4, MECP2, DPH6, TOR1AIP1, ST7L, FGA,
GRID1, SLC39A11, DOCK5, BCAS3, HACD1, TANC2, UBE2H, CRTC3, NBAS, CMTM8, SLC2A3, ZRANB3, EIF3A, CADM2, MUC5B, SNX29, SH3RF1, PDS5A, RBM23, PDE10A, GPCPD1, ALG13, DHX57, MCU, TMEM65,
DIAPH2, PDE4D, NFE2L2, PRPF40A, RIN2, BLTP3A, NUMB, USP36, ZBTB20, ARHGAP5, USP15, CCDC138, KATNAL1, FRMD3, EIF2AK1, GRIPAP1, MYO18A, YTHDC2, HNRNPR, TM7SF3, SYMPK, METTL16, SANBR, PBX3, STK24,
IRS2, MEIS3, MAPK1IP1L, RHPN2, COMMD1, CBX4, PPCDC, SYT1, HIP1, EGFR, KDM5A, AGR2, PPP1R13B, CLSTN1, CYB5B, PDE7B, EPB41L5, LRBA, KLF3, KYNU, LPGAT1, EIF3M, FBXL17, MAP2K5, NR4A1,
USP24, TGFBR2, SSH1, RAB11FIP1, PSMC6, PARD3, EDEM2, SLC45A4, TMEM267, LONP2, CARNMT1, PTPRA, CLNS1A, BIRC6, MEF2D, RAP1GAP2, OXSR1, RANBP10, LMAN1, E2F3, CADPS2, RBM6, EPS8, GALNT10, ITGB5,
CDC123, SRFBP1, SEPTIN9, ADGRL2, VPS54, CATSPERB, PHACTR4, AGAP1, RARB, SSH2, SPTBN1, MYO5C, FMN1, TNS3, DUSP16, PHF21A, RB1CC1, MACROD2, AKAP12, SLC12A2, POC1B, SKP1, EVC, BMPR1B, MEF2A,
PICALM, RBPMS, UNC13A, HERC1, ARL15, FHIT, ANKRD27, POLR1B, PATJ, SPIDR, KLF6, ANXA4, PTPRM, ZKSCAN1, PIR, AFG2A, GPR39, TPT1, SPNS1, CHD3, NRG1, THSD4, PAFAH1B2, SLC25A43, LRPPRC
